Organism: Homo sapiens
Source: Enrichr library LINCS L1000 Chem Pert
Set type: genes differentially expressed after treatment with a drug or compound
Resource: https://clue.io/

Up-regulated or higher (78):
- CBFA2T2 (CBFA2/RUNX1 partner transcriptional co-repressor 2)
- CEP68 (centrosomal protein 68)
- PODXL (podocalyxin like)
- GBE1 (1,4-alpha-glucan branching enzyme 1)
- RPL18 (ribosomal protein L18)
- CEP72 (centrosomal protein 72)
- AKT1 (AKT serine/threonine kinase 1)
- NQO2 (N-ribosyldihydronicotinamide:quinone dehydrogenase 2)
- ADH5 (alcohol dehydrogenase 5 (class III), chi polypeptide)
- PLSCR2 (phospholipid scramblase 2)
- CDKN2D (cyclin dependent kinase inhibitor 2D)
- TCF7 (transcription factor 7)
- SPPL2B (signal peptide peptidase like 2B)
- NPRL3 (NPR3 like, GATOR1 complex subunit)
- NOX4 (NADPH oxidase 4)
- WSB1 (WD repeat and SOCS box containing 1)
- CORIN (corin, serine peptidase)
- RHPN1-AS1 (RHPN1 antisense RNA 1)
- ITPR1 (inositol 1,4,5-trisphosphate receptor type 1)
- NOTCH1 (notch receptor 1)
- ARID5B (AT-rich interaction domain 5B)
- C2CD5 (C2 calcium dependent domain containing 5)
- SLC29A1 (solute carrier family 29 member 1 (Augustine blood group))
- NRTN (neurturin)
- XBP1 (X-box binding protein 1)
- NR4A3 (nuclear receptor subfamily 4 group A member 3)
- SORBS3 (sorbin and SH3 domain containing 3)
- SLC3A2 (solute carrier family 3 member 2)
- CSNK2A1 (casein kinase 2 alpha 1)
- TCF12 (transcription factor 12)
- DPM2 (dolichyl-phosphate mannosyltransferase subunit 2, regulatory)
- EP400 (E1A binding protein p400)
- CLU (clusterin)
- OGFRL1 (opioid growth factor receptor like 1)
- CERS4 (ceramide synthase 4)
- TALDO1 (transaldolase 1)
- HLF (HLF transcription factor, PAR bZIP family member)
- AOX1 (aldehyde oxidase 1)
- RGS5 (regulator of G protein signaling 5)
- JPT2 (Jupiter microtubule associated homolog 2)
- SYK (spleen associated tyrosine kinase)
- ABL1 (ABL proto-oncogene 1, non-receptor tyrosine kinase)
- SQLE (squalene epoxidase)
- CHRDL1 (chordin like 1)
- XK (X-linked Kx blood group antigen, Kell and VPS13A binding protein)
- HIP1R (huntingtin interacting protein 1 related)
- SLC38A7 (solute carrier family 38 member 7)
- GNB5 (G protein subunit beta 5)
- DCAF11 (DDB1 and CUL4 associated factor 11)
- CALU (calumenin)
- AKR1C3 (aldo-keto reductase family 1 member C3)
- PLXNA1 (plexin A1)
- CDC25B (cell division cycle 25B)
- NRSN2 (neurensin 2)
- CDKN1B (cyclin dependent kinase inhibitor 1B)
- INHBE (inhibin subunit beta E)
- PLXDC1 (plexin domain containing 1)
- AURKA (aurora kinase A)
- MIA2 (MIA SH3 domain ER export factor 2)
- TANC2 (tetratricopeptide repeat, ankyrin repeat and coiled-coil containing 2)
- ARHGEF3 (Rho guanine nucleotide exchange factor 3)
- LHCGR (luteinizing hormone/choriogonadotropin receptor)
- DPP3 (dipeptidyl peptidase 3)
- ENTREP3 (endosomal transmembrane epsin interactor 3)
- SPAG7 (sperm associated antigen 7)
- PTGDR (prostaglandin D2 receptor)
- ITGB5 (integrin subunit beta 5)
- KCNK5 (potassium two pore domain channel subfamily K member 5)
- RFX1 (regulatory factor X1)
- BEX4 (brain expressed X-linked 4)
- MLN (motilin)
- CCDC91 (coiled-coil domain containing 91)
- SLC30A10 (solute carrier family 30 member 10)
- GRIK1 (glutamate ionotropic receptor kainate type subunit 1)
- ENSA (endosulfine alpha)
- SSTR3 (somatostatin receptor 3)
- CRISP1 (cysteine rich secretory protein 1)
- ST8SIA3 (ST8 alpha-N-acetyl-neuraminide alpha-2,8-sialyltransferase 3)

Down-regulated or lower (11):
ARL1, BIN1, CACFD1, DCAF6, IFFO1, INPP1, NOP14-AS1, PPP2R3C, PRKACA, PTPRK, ZNF821

Gene set: CPC009 VCAP 24H-BRD-K55844427-10.0
